# IRF2 (DataSet_03_460)

Organism: Homo sapiens
Source: KnockTF
Method: differential expression after knockdown or knockout of a transcription factor or cofactor; direction is not given

Most changed genes, in the source's order (500):
XCL1, KBTBD12, CHN1, BATF3, FOLR3, LTA, CEACAM21, SBK1, C2orf81, CCDC80, ATP12A, PURG, GPR135, DNHD1, SLC16A6, FOXD2, KCNC4, OR2L2, CXCR1, FCRL5, ILDR2, MMP2, NIPAL1, GADD45G, PDXDC2P,
IL31RA, RIMS1, CACNA2D1, MYCBPAP, ADCYAP1, IL17RD, CMTM2, CRYBA4, TPH1, TRPM2, MAPK11, GZMA, ENTHD1, BTBD19, SDC2, C10orf105, FGFR2, CALML4, DYNLRB2, TFEB, REEP1, FGF2, DNAH8, ALDH8A1, GPT,
LAMA5, CRISP3, LRRC39, CCND1, SNORD91B, FERMT1, CACNA1D, SLFN12L, BCYRN1, XCL2, TERT, TEAD1, EFCAB5, PTPRU, ATP2B2, FBXL2, CXCL6, GFRA3, LY86-AS1, PBOV1, SASH1, PEBP4, CHST15, RDH5, PRRT2,
CDR2L, PPFIA3, OR2AG2, ANKRD34A, SHISA4, CAPN14, IL17RB, FOXL2, TTC29, CDC20B, ZNF703, ELAVL2, CTNNA3, LRRC56, CUX2, MAB21L1, FCGBP, COL23A1, MND1, SLC30A4, DDIT4L, FGD5, SNX32, FCRLA, IMPG2,
KDR, NAIP, GJA1, SMPDL3A, LRP11, PAX5, KIAA1217, CC2D2B, SEC31B, RASAL1, EIF3CL, CAPNS2, FOXL1, HORMAD2, FASLG, UTS2, FERMT2, PDE10A, LOXL2, TNF, PAPPA, CGN, MAPRE3, MSX1, KLHL32,
SLC29A4, CCL24, GAL3ST4, TMEM176A, CDC26, CALHM1, HOXC6, APOF, GLIPR1L2, ZAR1L, RPGRIP1, AMN, FOXB1, KLHL25, TPSG1, PSMB10, PIPOX, MIF, YY2, PPP1R3C, SOSTDC1, CYP1A1, WNT11, HP, THBD,
IGFL2, SCNN1D, SCARNA5, MIR3926-1, BCL2L10, FAM81B, IL1R2, MYOM1, TCEAL5, SLC41A2, C6orf132, PDGFA, SCARNA8, PDZD7, LYVE1, TBC1D30, TJP1, C15orf62, RAPGEFL1, MOCOS, BMP7, CRYBB2, RGS13, C7orf25, CALD1,
NGRN, SNORD91A, PAQR5, KIF4B, SETBP1, SOX13, SAG, SLC6A16, CD276, TPSB2, FBXL19, TDRD1, TRIM63, PPIEL, KLHDC8A, GREB1, SPDYA, RAB6C, CSRNP3, ADAMTS9, MIR15B, CEP170P1, ZNF366, PCDHGB4, FRS3,
RADIL, MET, CSMD3, TNFSF15, NDOR1, DIP2C, AGAP9, KRT80, INHBE, OR7D2, LYPD3, KIAA1671, PLAC1, PFN4, SEC61A2, FGF17, TRIM36, ZNF727, PPP1R13L, DDX4, WDR83, SLAMF7, CASZ1, PRLR, NOTCH4,
SLC35D3, PTGES, NNMT, TMT1B, TGM1, HSD17B1, ZNF137P, KRT1, CPB1, FMN1, DAB2IP, COXFA4L3, MAK, MS4A1, ENPP1, SLC2A12, CDC42BPG, NPAS3, HAPLN3, APLNR, LMCD1, C1orf141, NHLH2, RGPD1, THNSL2,
TFCP2L1, LYPD1, FAM47E, PPIC, HFE, GUCA1B, DLL1, MTUS1, EMX2, A2M, COXFA4L2, PWRN1, MESP2, PLLP, OSGIN1, OR4D1, SIRPD, EBF4, SLAMF1, LAYN, F5, TMEM232, RCE1, CD3E, MAP3K9,
TRPV1, LDHC, TNFRSF8, FABP3, GRIN3A, ZNF221, CCDC157, WBP2NL, LPIN3, VAMP1, PAX8, LEP, FAM50A, PYHIN1, CTSK, PRICKLE2, GALNTL6, NRCAM, COL14A1, ASAH2B, FBXL22, RPH3AL, ERBB2, FCER2, PTGER1,
CDK11A, NAALAD2, WDR62, KCNA5, CDH23, TMEM98, VGF, FIGNL2, DOC2B, CCDC144A, LAIR2, KIF6, GLT1D1, SLC47A1, CCL20, TPM2, CD3D, UCKL1-AS1, RLN2, TREML4, SCN2A, TMEM176B, MAST1, CTSE, PHLDA2,
GSTM2, CD1B, ZC3H11A, TCF7L1, IRS1, MLPH, CRELD1, SCN11A, ZBBX, CDKL2, ACSL6, SUN3, CCT6A2P, ADAMDEC1, LYNX1, COL15A1, CCDC3, TMEM26, TRIM34, FEZ1, CLEC4A, SMAD9, SNORD113-7, PRSS33, CES4A,
CCDC40, NANOS3, MAG, ARHGAP33, IL1RAPL1, ZNRF3, CNIH3, ZNF491, CAMP, KIRREL3, AURKC, RALGPS1, C2orf72, TTTY10, AADAT, FRAS1, KCNRG, MYRIP, TULP3, AQP11, KLRG2, SNORD99, EML5, ALOX15, ZNF98,
BIK, NBPF14, TSPAN15, SV2B, ZSCAN20, KLHL17, ARHGEF26, MRPL23, DRC10, IZUMO4, FMNL2, BTLA, PCDHGA10, TMOD2, RWDD3, SLC46A1, LAX1, SP6, EID3, CCL4, VILL, LILRA5, SLC18A2, ATP1A4, DNAH6,
ITGA1, PCDHGA11, TSPO2, TREM2, STAG3L1, PNMA2, XKR9, ENOX1, ERCC5, SGSH, LSR, GPR137C, PLEKHH3, XKR5, NPR2, CES3, SNORA72, TNFRSF9, GPR153, TMEM63C, TRPM4, ABCA13, GPR157, PARD6G, ZNF534,
CDA, HGF, SLC44A5, KIF5C, CXCL11, ARHGAP24, ANKRD34B, NHSL1, PCOLCE, TSNARE1, ADHFE1, CR1L, PPM1J, PRPF40B, SYNPO2, SPINK4, DUOX2, RASIP1, KCND1, INHBA, CCDC30, ACSM3, TPSAB1, BMP6, ABCA17P,
PRX, LEAP2, ANKRD45, GPAT2, CLTCL1, COLQ, KRT19, SCN3A, E4F1, CA3, INTS1, RUNDC3B, DTX3, FARP1, ARSG, APOE, GIMAP4, PKDCC, FGD2, ANKRD18A, CA1, HPGD, MFAP3L, TCEA3, NKAIN1,
MTMR9LP, SNORD38A, SEMA6C, FCGR2C, PLEKHA6, TLR5, LYPD6, ARPP21, KLF15, ANKRD31, PCDHB1, EDN1, MDGA1, CRIP3, OOEP, NCF1C, PTN, FAM131B, DEFA6, HAS2-AS1, RHPN1, TRPM6, GPR158, CREB3L1, DAGLA
